Organism: Homo sapiens
Source: Enrichr library L1000 Kinase and GPCR Perturbations
Set type: genes differentially expressed after knockdown, knockout, mutation or overexpression of the named gene
Resource: https://clue.io/

Up-regulated or higher (300):
ACHE ADAM7 ADCY1 AGAP2 AGER ALAD ALOX5 ANKRD1 ANKRD6 APOBEC1 ARFGEF2 ARSD ASIC3 ASNS ASPSCR1 ATP4A ATP8B2 ATP8B4 ATXN2L AVP BEST1 BIRC7 BMP3 BOLA1 BORA
BST2 BTK BTN3A2 BTRC C8A CA6 CABP2 CACNA2D3 CAMSAP1 CAPN5 CAPRIN2 CARS2 CCDC198 CCNL2 CDH7 CDKL2 CDKN2D CENPE CENPO CEP131 CFAP70 CHUK CIZ1 CLN6 CNNM1
COBLL1 COLQ COQ7 CPSF4 CRYAB CRYBA2 CRYGC CSF2 CSF2RA CSNK2A2 CTIF CXCL12 CYP11B1 DCAKD DDX39A DLL3 DNAAF1 DNAJC24 DNMT3L DRD4 DSG2 DTNB EFR3B EIF3B EIF3F
ELOB ELP6 EPB41L1 EPS15L1 ERCC3 ERI2 ERO1A ESRRB EVI2A EXTL1 FAIM FAM124B FAM86B1 FARP2 FASTK FBXW2 FGD2 FKBP14 FKBP1A FRYL GATD3 GIPR GNAZ GOLGA4 GOLGA8H
GP9 GPATCH4 GPR161 GPR4 GRTP1 GSN-AS1 GSS GSTT1 GTF2H2B GUCA1A GUCY1A2 H1-1 H2AC18 H6PD HABP4 HCK HNF1A HNRNPM HOOK2 HOXA10 HOXA7 HSPB2 HTR7 HTR7P1 IGH
IK IKBKB INTS11 ITGBL1 KANK3 KAT2B KCNAB3 KCNC4 KCNK1 KCNQ4 KCTD17 KDM3B KEL KIDINS220 KIF3C KLHL25 KRT35 LAMTOR5 LCMT1 LCMT2 LINC01963 LOC100134713 LOC399491 LPA LPCAT4
LRRC36 LTC4S MAGOH MAL MAMLD1 MAN1A2 MAPK8IP1 MATN4 MBD1 MCAM MCAT MEFV MGA MGST2 MIA3 MIP MPIG6B MRPL3 MRPS28 MTCL2 MTHFR NBAS NBN NCK2 NEDD8
NENF NFKB2 NFX1 NGB NKX2-2 NKX2-8 NLGN3 NOL4 NPIPB3 NPY4R NPY5R NTHL1 OR3A3 OR7E14P PCSK1N PDCD1LG2 PDCD6IP PDIA5 PECR PHF21A PHLDA3 PHLDB1 PIDD1 PIGT PLA2G2D
PLAC8 PMS2P2 PODXL2 POLL POLR1B POLR2B PPP1R37 PPP2CB PPP2R2D PPRC1 PPY2P PRKD1 PRR11 PSMC5 PSMC6 PSMD4 PTBP1 PTGDR QTGAL RAC1 RALGAPB RARB RASAL2 RASGRF1 RBP4
RCC1L REEP4 RGS12 RIGI RNASEH2A ROBO3 RPL24 RPL35A RPS24 RTF1 SAFB SCARB1 SCNN1B SDHD SEC24D SEM1 SEMA3B SESN1 SETD1B SFI1 SIRAL2 SLC12A3 SLC16A3 SLC23A2 SLC35E2A
SLC35E2B SLC37A1 SMARCA4 SMG9 SND1-IT1 SNRNP200 SNU13 SNX2 SPCS3 SPEN SRRT SS18 SSX5 ST8SIA5 STX7 SULT4A1 SURF2 TAF7 TASOR2 TBCD TBL1Y TCOF1 TIMP1 TLX3 TNFRSF4
TNXB TP73 TRADD TRAF2 TRIP13 TRIT1 TTLL5 UBA1 UBE2C UFL1 UGGT2 UGT2B4 UROD USP11 USP34 VAV1 WAPL WDR83OS WNT1 ZBTB40 ZC3H7A ZC3H7B ZDHHC13 ZEB2 ZIC4

Down-regulated or lower (300):
CDKAL1, TP53BP2, IFT46, OR5I1, WBP11, RAB6A, PREX2, PHTF1, PNP, ZNF3, CCDC7, KLK2, EI24, THPO, FLJ20712, KITLG, PSMG2, ABHD8, CHML, MAP4, AKAP6, GID4, AGGF1, CACNG1, PDE11A,
ARID4B, ADRA1A, WSB1, CD5L, LOC400084, SLC44A1, NR0B1, MAIP1, SH2D3C, LRAT, SLC7A5, DNAAF5, LRRC42, RHAG, MYOM2, CERNA1, SLC15A1, GABRA3, ZNF324, IL1A, HSD3B2, PLA2G5, SENP5, GPR85, TFCP2L1,
RPL12, CHKA, UNC5C, AMH, RITA1, ZNF440, PGM3, TCP10L3, PPP1R10, PUS7L, RPL19, GORASP2, RCE1, IL9, PLEKHM2, CPAP, OR1A1, SCRN3, MATN1, PCMT1, WRNIP1, RIPK4, POU3F1, TRMT9B, PAX3,
LYZL6, SLC25A30, ARFIP2, NUDT7, CWH43, ADAM18, SHB, AGPAT3, MID2, DIABLO, OSBP, GRK4, BRAF, RPS12, SIRT4, HDAC4, CYP3A43, SLC30A1, ZBTB44, PPP4R4, LSM12, NPAS1, TNP1, MECP2, OXSM,
RPLP0, HAUS3, SLC38A12, NDUFA9, BTN2A2, CBLN1, GEMIN4, RPS18, CHRNB3, HNRNPH2, BRIX1, SLC66A2, EMC1, TAS2R10, MYH3, SP4, ATXN3, RRP8, IMPG2, RGS3, POU2F3, PIK3C2G, RBM48, OR3A1, SERPINF2,
CIT, ZBTB6, SLCO1C1, TPBG, RAB7A, MAGEC3, CDH9, ACOT13, NUFIP1, ACRV1, ATF7, CCNT1, PEX12, LAMB4, UNC93A, IFNGR1, PLEKHH3, NBEA, GML, SLC18A1, AKAP5, RBMY2FP, KIF4A, RAPSN, POU6F1,
GRIK2, IGF2BP3, ZNF787, STC2, DIAPH2-AS1, TNNI3, SOS2, RSPH14, F10, ZXDB, MTMR1, SLC19A1, FGF20, ASCC1, PBXIP1, TRMT44, GAN, FBXW10B, ITGA1, DDX23, RPS13, SLC5A7, ELOA2, ZNF473, CCHCR1,
ENOSF1, SMIM8, KCNB1, FOCAD, SP3P, G6PC2, BRCA2, TMCO1, CR1, SLC5A5, CUX2, SDK2, FUT7, MEF2A, NCAPH, BTG4, LILRB4, S100A5, DHRS1, SPIN2A, FUT9, NDST4, ZNF24, GHR, PXMP4,
ACSBG1, KATNIP, RPL41, EXT2, CDK12, XPNPEP3, SDC2, PKD2L2, ADAM9, IFNA4, GCLM, PCDHGA11, CCDC134, GEMIN8, THEM6, CCR10, GRIK1, HMGB1, TNFRSF21, PIK3R5, C1QL1, KCND3, ASIC1, CDH12, RNASEH2B,
ARK2N, EEF1G, SIM1, RPL23A, TAF9B, G6PC1, HTRA1, HACD3, ALDH9A1, DNAH2, CEP68, ORC4, LOC100130331, CADPS, NT5M, MS4A5, CADM3, PTPN9, DOCK9, SLCO1A2, NDE1, RPL23AP7, ASMT, BRIP1, PVRIG,
MAD1L1, GDF11, MYH15, SLIT3, PDS5B, RMDN3, ING1, COL5A3, NSD3, EGF, RFX7, USP9X, C1QTNF3, MAGEB4, NR2C1, RSRC1, CATSPERB, RFX5, CABYR, PRDM9, MIEF1, CETN3, MTERF1, FBXO22, RPS4X,
FAABTP, TXNL1, DGKG, ZNF225, MTA1, PSG11, ZFR, ICE1, PTPN3, CARF, GCNT4, UEVLD, LRP6, GSG1, ZNF446, RRH, RPL32, SCAPER, NUCB2, CSN2, FDFT1, RPS23, RPGR, FUBP1, SLC18A2

Set: PXK knockdown 96h HCC515
